# MED15

Organism: Homo sapiens
Source: CM4AI KOLF21J CRISPRi Gene Perturbation Atlas, Harmonizome

Up-regulated genes (341):
SCAND3 ANKRD30BL JOSD1 KCNIP1 CHRDL2 ATP2B1 LRRC56 CBX5 PLSCR4 AARSD1 CHRD CYBA ENO4 ZBTB20 LDLRAD4 ZNF705A EIF3K LRRC26 PCDH11X ITPKB FOXP4 PCDHGA2 GABRR2 ADH1A SLC28A1
SLC35E2B NPAS3 SLC35F2 TMEM176B PIK3CB SAMD10 RBM8A LDLRAD2 DHPS PTMS ELFN2 GCOM1 PAX7 ARID1B CEP89 H3C14 TEKTL1 NDUFA13 KRT18 LHPP GALR3 GFAP TFR2 ZFYVE21 GBF1
GPR33 DUXB OR2AT4 MORF4L2 KMT5B NR3C1 FUT3 EMC10 MTTP NAPEPLD LMO7 PRKD1 H2BC4 NFIB GNAS ZDHHC4 TMPRSS4 ALOX15 GRXCR2 SIPA1L1 ZNF70 RHEX LTC4S PCK1 MFAP2
FAM167A GLIS2 KCNF1 GPX3 MGAT4C LBH GPR151 AP1S1 FKBP1B FILIP1 NCF1 SGCE SFRP1 OR52N2 PIP4K2C GRK7 MORC1 C12orf57 LHX1 GOLGA1 MAP3K7CL DHH CDCA4 TGFBRAP1 RBMS1
ANK3 SLC25A6 NNT RPL19 CKAP5 EFNB2 ISM2 UNC45B CHST15 SPINK9 PDK2 OR8A1 IPCEF1 BASP1 ZC3H12C ALDH1A3 LRRC73 SNX30 NXPH4 AKR1B15 DOK7 EXOC1L B3GALT6 FRK NT5C1B
SLC12A7 NOTUM ATRX RHBDF1 TMEM217 GLCE VGLL4 EXOC3L1 TUBA3D PDCD1LG2 TADA2B MPHOSPH8 SUV39H1 CENPF OR4D9 GLP2R PDCD6IP RPL18A DHRSX RSBN1 PECAM1 CATSPER3 TEX29 PEF1 NPAT
CD300A NR6A1 MACC1 MT4 ERVH48-1 ARHGAP30 DNAJC5B PLCD4 PRSS22 TAF1C SLC9A3 CARD6 XPNPEP2 IKZF1 AGO3 ACOX2 GRAMD2A YME1L1 GEM PRPF40A ASCL2 FPR2 HMGB4 INPP5K TNS4
PDE6A CTSA IFT52 PRODH UBA7 GABPB1 KCNRG PCDHA6 FPR1 IGF2R FOXP1 BAHCC1 RGPD3 TRAPPC10 CD200R1 SRP9 PPCS LIPC CYB561D1 KREMEN1 RABGAP1 PKD1L3 A1CF HDAC2 SLC25A11
SREK1 ANXA2R TCP11X2 EMP1 PHLDB2 ALKBH5 SLC35H1 KLK11 NLRP5 ZNF548 TNFRSF18 SLC6A13 CEACAM16 CHRAC1 ZNF266 GJC2 WHAMM KCTD20 BLOC1S1 HAO1 ITGAV RPL10L ALDH3A1 HMCN2 KREMEN2
SLC35D1 CR1 C1QTNF2 HMX1 MDFIC2 LRP10 CHODL SCIN VAMP1 RBM44 ANO3 RAB2A PLN FNDC3A ATOH8 NFIA RIC1 ABCA8 TIMP2 LY86 SDC3 C19orf38 TYW3 BCAP31 MACROH2A1
ADGRF3 CKM TEX26 FOXO3 RGS2 CRYBB2 CHD7 FAM184A CNR2 SLC38A11 ABHD15 CPVL CFAP410 WEE2 RNASE11 KCNJ8 ARMS2 MS4A4E SPI1 DCLRE1A MR1 NFKBIB ENPP3 PRP4K SERF2
ZP3 CXCL13 LBHD1 DPEP2 ZRANB2 COXFA4L2 FZD2 TMEM132C ENOSF1 PIGBOS1 TMC4 ASB4 GAL3ST2 PITX2 KNSTRN TPPP NDUFA7 FAM78A SOCS2 MBD1 KIF5B GSTP1 TMEM59L TEP1 NKAPD1
MTERF1 PRELID3B KCNC3 SOFU1 MS4A13 IGLL1 APTX ITGB1 AGGF1 WNT3A OR52H1 LIPE CUL5 ELAC1 CPA5 HAUS5 LYL1 TGOLN2 SLC1A3 MNAT1 YIPF4 E2F5 ST8SIA4 HSPB6 PCDHAC2
PLEKHG7 TEX12 PLAT SLC51B SLC22A8 CBFB LOC107986837 HEMK1 OR52P1 KALRN CHIC2 GPC6 LLPH XPNPEP1 GFPT2 BDKRB2
